# geldanamycin-6187

Organism: Homo sapiens
Source: Harmonizome dataset CMAP Signatures of Differentially Expressed Genes for Small Molecules
Set type: small molecule perturbation
Association: gene-small molecule associations by differential expression of gene following small molecule perturbation
Measurement: gene expression by microarray

Increased expression (100):
PRKACB, BAIAP2, FGFR1, DNAJA4, PDIA4, CCNG2, SPATS2L, CFLAR, CASP4, CA5B, CASP1, SLC67A1-AS, PHTF1, SNAP23, HSPH1, FAS, SERPINH1, SAT1, MS4A6A, MAGT1, HNRNPD, PDE4DIP, ARFGAP3, PDE4B, PDE4D,
SEC24D, NR4A1, SPTAN1, HIBCH, HSP90B1, HSPB1, ST13, IQSEC1, HERC4, PPID, PIR, ZBTB38, DNAJA1, HMOX1, CREM, BAG3, PKN2, ACAN, UGDH, GPR65, IL7R, DNAJB4, MSRB2, DUSP4, CAP2,
AREG, FLRT2, RPL10L, RNASE4, DNAJB1, CDK19, NR4A3, CIITA, CHORDC1, CRELD2, ANXA6, COL4A2, TMEM50B, CDKN1C, MBNL2, OPTN, THBS1, HSPA4L, RGS2, MST1L, CRYZ, HYOU1, OGA, SEL1L, DNAJC3,
PTPN22, FCGR2A, SEC24A, MT1HL1, THEMIS2, TPP1, DNMT3A, SPAG5, MCTP2, PPM1A, FAM13A, CNNM2, CEP135, NR4A2, KYNU, GRAMD1B, P4HA2, ABHD3, SMIM14, FKBP4, EWSR1, HSPA2, CPEB3, FCAR, HNRNPH1

Decreased expression (100):
SLC29A2 EEF2KMT MYBL1 MRTO4 DDN CHAC1 SLC16A6 PLEC SLC1A5 TWNK PUS1 BYSL PPM1H CHST12 TNF CDC42EP3 SLC66A1 KLRG1 SLC20A2 THRAP3 HEMK2 PTGER2 FOSL1 MAK16 KIF21B
FAM86B1 MMACHC CCL2 ZNF493 IL24 LTB PPP1R14B PYCR3 MYC XRCC3 UBIAD1 FHOD1 CYP1B1 SLC12A9 UNG C22orf46P RRS1 ADRB2 FJX1 LRFN4 HERC3 AGT LRP5 ARID5A PTRH2
HYAL3 PRAMEF11 MACIR GLCE PNO1 SURF2 DHRS1 GFOD1 PLCB3 KLF11 COA7 DHRS11 FKBP5 ID3 TMEM267 GABRA4 CCDC86 ENDOG BATF3 URB2 FOXRED2 RTL8A XYLT2 POLR1G UPK3A
SLC25A22 RGS16 PROCR RPP25 RRP1 TICAM1 REXO4 ARRB1 PUS7 TAF4B SLC39A4 RRP9 APOL6 RGS19 SETD6 TIMM50 PPP4R3B RFXAP DDX31 ZBED8 MAT2A CD14 PRICKLE3 PRDM13 NXT1
